BRD-K88510285_B675700.cdx_SW620_6.0_h_0.04_um
Homo sapiens, Harmonizome dataset LINCS L1000 CMAP Signatures of Differentially Expressed Genes for Small Molecules

Set type: small molecule perturbation
Association: gene-small molecule associations by differential expression of gene following small molecule perturbation
Measurement: gene expression by L1000 assay

Increased expression (133):
1060P11.3, ADM, AHSA1, AKR1C1, AKR1C2, ALDH3A2, ARHGEF2, ASNS, ATF3, ATF4, BAG3, BTG3, CASP10, CD52, CD55, CEBPB, CEP57, CHI3L1, CHMP5, CHORDC1, CLDN10, CLIC4, COL15A1, CTH, CYP1B1,
DAB2, DDIT3, DDIT4, DLD, DNAJA1, DNAJB9, DST, DUSP1, DUSP2, DUSP5, EDN1, EGFR, FASTKD5, FGG, FN1, GABARAPL1, GADD45A, GARS1, GEM, GULP1, GUSBP11, HERPUD1, HIF1A, HLA-DQA1, HMGCS1,
HMOX1, HOXD1, HSP90AB1, HSPA13, HSPA1A, HSPA6, HSPA8, HSPA9, HSPH1, IARS1, IDO1, IFI16, IFRD1, IGHM, IGKC, IGKV1-5, IGKV4-1, IGLJ3, IGLL3P, IL18, INHBE, JCHAIN, JOSD1, JUN, JUNB,
KLF4, KRT6B, LUM, MAFF, MAP1LC3B, MAP7, MARS1, MCL1, MLLT11, MTHFD2, NARS1, NEAT1, NEDD4L, NIBAN1, NPC1, OAT, OGT, PHGDH, PPP1R15A, PRNP, PSAT1, PTP4A1, RABGGTB, RB1CC1, RGS1,
RND3, RPL10, SEL1L3, SERPINH1, SFTPA2, SFTPB, SGK1, SIK1, SLC27A3, SLC3A2, SLC7A11, SMC3, SOAT1, SQSTM1, STC2, TARS1, TCEA1, TCEAL9, TES, TFAP2C, TFPI2, THBS2, TNFAIP6, TPD52, TRIB3,
TUBB2A, TUFT1, TXNL4B, TXNRD1, UPP1, WARS1, XBP1, ZFAND5

Decreased expression (96):
- PLAC8 (placenta associated 8)
- ACACB (acetyl-CoA carboxylase beta)
- B3GNT1
- RBP1 (retinol binding protein 1)
- SLC4A4 (solute carrier family 4 member 4)
- PLK1 (polo like kinase 1)
- FOLR1 (folate receptor alpha)
- BIRC5 (baculoviral IAP repeat containing 5)
- PYCARD (PYD and CARD domain containing)
- NDRG2 (NDRG family member 2)
- FABP4 (fatty acid binding protein 4)
- PAN2 (poly(A) specific ribonuclease subunit PAN2)
- HS3ST1 (heparan sulfate-glucosamine 3-sulfotransferase 1)
- WFS1 (wolframin ER transmembrane glycoprotein)
- NDUFA3 (NADH:ubiquinone oxidoreductase subunit A3)
- SMARCD2 (SWI/SNF related BAF chromatin remodeling complex subunit D2)
- ZNF652 (zinc finger protein 652)
- DEFA5 (defensin alpha 5)
- CIRBP (cold inducible RNA binding protein)
- RNF128 (ring finger protein 128)
- FAM107A (family with sequence similarity 107 member A)
- ID4 (inhibitor of DNA binding 4)
- NR2F2 (nuclear receptor subfamily 2 group F member 2)
- H2BC12 (H2B clustered histone 12)
- FKBP1B (FKBP prolyl isomerase 1B)
- PRR7 (proline rich 7, synaptic)
- FKBP10 (FKBP prolyl isomerase 10)
- RHOBTB3 (Rho related BTB domain containing 3)
- THAP11 (THAP domain containing 11)
- TCN1 (transcobalamin 1)
- ADIRF (adipogenesis regulatory factor)
- PDGFA (platelet derived growth factor subunit A)
- CST3 (cystatin C)
- LSM5 (LSM5 homolog, U6 small nuclear RNA and mRNA degradation associated)
- REG3A (regenerating family member 3 alpha)
- KDM4B (lysine demethylase 4B)
- CCDC85B (coiled-coil domain containing 85B)
- MRPL57 (mitochondrial ribosomal protein L57)
- CST1 (cystatin SN)
- GOLGA8H (golgin A8 family member H)
- S100A8 (S100 calcium binding protein A8)
- EXOSC4 (exosome component 4)
- DDX3Y (DEAD-box helicase 3 Y-linked)
- REG1A (regenerating family member 1 alpha)
- TGFBR3 (transforming growth factor beta receptor 3)
- TPM2 (tropomyosin 2)
- RPS26 (ribosomal protein S26)
- TFF3 (trefoil factor 3)
- TGOLN2 (trans-golgi network protein 2)
- LAMP5 (lysosome associated membrane protein 5)
- DPM3 (dolichyl-phosphate mannosyltransferase subunit 3, regulatory)
- LOXL1 (lysyl oxidase like 1)
- FZD7 (frizzled class receptor 7)
- HSD11B1 (hydroxysteroid 11-beta dehydrogenase 1)
- CLEC11A (C-type lectin domain containing 11A)
- NPDC1 (neural proliferation, differentiation and control 1)
- WIF1 (Wnt inhibitory factor 1)
- SOX2 (SRY-box transcription factor 2)
- CD36 (CD36 molecule (CD36 blood group))
- FABP5 (fatty acid binding protein 5)
- HES1 (hes family bHLH transcription factor 1)
- TMT1A (thiol methyltransferase 1A)
- CCNF (cyclin F)
- MSRB2 (methionine sulfoxide reductase B2)
- HOXC6 (homeobox C6)
- SOX4 (SRY-box transcription factor 4)
- ATP5F1D (ATP synthase F1 subunit delta)
- KIAA0485
- ATP5ME (ATP synthase membrane subunit e)
- GATM (glycine amidinotransferase)
- CA12 (carbonic anhydrase 12)
- AKAP12 (A-kinase anchoring protein 12)
- NME4 (NME/NM23 nucleoside diphosphate kinase 4)
- CDK6 (cyclin dependent kinase 6)
- SIDT2 (SID1 transmembrane family member 2)
- ANXA6 (annexin A6)
- CDC20 (cell division cycle 20)
- IGFBP2 (insulin like growth factor binding protein 2)
- COG4 (component of oligomeric golgi complex 4)
- NDUFC1 (NADH:ubiquinone oxidoreductase subunit C1)
- GPM6A (glycoprotein M6A)
- C7 (complement C7)
- CYTL1 (cytokine like 1)
- KRT23 (keratin 23)
- CYBA (cytochrome b-245 alpha chain)
- SERPINF1 (serpin family F member 1)
- LEPR (leptin receptor)
- HMGA2 (high mobility group AT-hook 2)
- ZBTB18 (zinc finger and BTB domain containing 18)
- SPCS3 (signal peptidase complex subunit 3)
- FGFR4 (fibroblast growth factor receptor 4)
- TBC1D1 (TBC1 domain family member 1)
- DPEP1 (dipeptidase 1)
- LGALS1 (galectin 1)
- ZNF580 (zinc finger protein 580)
- TSPAN5 (tetraspanin 5)
